Organism: Homo sapiens
Source: Harmonizome dataset CM4AI KOLF21J CRISPRi Gene Perturbation Atlas
Set type: gene perturbation
Association: gene-gene perturbation associations by differential expression of gene A following perturbation of gene B
Measurement: gene expression by RNA-seq

Increased expression (245):
XPNPEP2, AADACL3, KCNJ8, KCNJ9, TUBB1, WLS, NUGGC, GPR26, TNIP3, UNC45B, GCKR, SKOR2, TMEM151A, MOCS3, SIX3, HRH4, LY86, PDE6C, NKAPL, PARP3, CARD18, NPAP1, CHRNG, MPEG1, GADL1,
NOTUM, AIPL1, LDHC, TPPP, PRR29, ABCA4, KIAA1755, RNASE9, METTL21C, PODN, ALDH1A2, HMX2, BMP5, TRPC5OS, GNAT1, NLRP10, SHISA7, RGPD1, KCNE1, CD69, CPB2, MROH6, ACVRL1, NCCRP1, CD38,
SPMAP2L, ELFN2, GPX6, ALX3, CXCL13, KRT86, SLC2A5, NHLH1, OR52K2, GCSAM, GATA6, STING1, CCN4, KASH5, SAXO5, DPEP2NB, LINC02268, SPMIP3, PRRT1B, TMT1B, MINDY4B, TENT5D, ELOA2, CFAP157, FOXD4L4,
GDF9, CCDC13, PPP2R5B, ATP13A4, ISM2, LRTM3, ERAS, FAM153A, TBX20, RAET1E, PIGZ, AGT, GOLGA6L4, FCGR2B, TIMD4, TACR2, SLC12A5, C1QL4, TBX3, SLC45A2, TLR1, OVOL3, SUMO4, CD79A, SRL,
DES, ANKRD63, CDHR5, SLC32A1, GOLGA6B, NPHS2, MAMLD1, FIBIN, DRD5, PCDHGA3, VWA3B, CPSF4L, ETNPPL, HCRT, PMP2, DCAF12L2, CABP7, VAX1, VAX2, TP53AIP1, KCNK3, CNTF, PGR, SV2B, KCNN4,
VWA7, XKR3, CRHBP, SLC6A20, CLEC4A, MOS, SLC25A31, SLA, WNT10B, PCDH20, LRRN4, TTC22, B4GALNT2, SMIM17, EPHA5, COMP, CHI3L2, DHH, CFAP47, SPATA9, SVOP, HLA-DQA2, PTPN20, SLC4A1, CRYBA1,
ZNF835, ASAH2, RGPD5, LY6G5C, DMBT1, TMEM45B, ACKR2, CALML6, GRAPL, ACSM4, TICAM1, RTN4RL1, COL22A1, AMER2, ZPLD1, ADAM29, MAGEB17, HSPB9, AREG, PRSS53, SLFN12L, NRGN, IL17D, LANCL3, ADAMTS18,
NPIPA5, IL23A, ESPL1, NUCLEOLIN, PRSS27, TM6SF1, CD70, PGBD4, PFKFB1, GAB3, ANGEL1, ECH1, PMM1, NT5DC3, GNL1, TP53TG5, MMD, TTC27, UBIAD1, ZFAND2A, ZDHHC21, CDK5RAP1, PPP2R2A, ACSS1, PGAM2,
SPTBN5, DNAJC5G, IL2RB, OSBPL1A, SP100, PIANP, DOP1A, DYNLT5, CTU1, GTF2F2, PPP6C, RPS6KA2, MTMR14, PARM1, PAQR3, CD81, GHRL, LMBR1, LMNA, SPIN4, PSMD14, CACNA2D1, FHL1, ELOA, RASSF7,
NAA38, TSC22D2, ZNF737, LRTM1, HNRNPA3, IFTAP, CD46, WDR76, CENPS, NUP50, YIF1B, UBAP1, ACTMAP, GPR19, DMPK, PLXNB1, NDUFS1, CCDC85B, DNAH6, ATP1A1

Decreased expression (121):
PCDHA13, ACTA2, TRIM38, ADAMTS15, CLC, ADCY10, JUNB, ESYT3, HLA-DQB1, ZNF404, PYGM, TMEM217, ZBTB42, TRPM2, CMPK2, IER5L, FCGBP, ICAM4, TTPA, PLK5, KIF27, FSCN3, ITIH2, SLC9C2, MIXL1,
HIGD1C, RHOV, ADAM33, IGFL4, RASL10A, ABCC2, TRPA1, DOK7, ALX4, NSG2, CFAP126, NOTCH4, KLHDC1, CCNA1, TEX46, S100G, GJD3, PIWIL2, SCARA5, TMEM132D, TTLL10, CDH15, SCRG1, KLHL33, TMEM238L,
FCGR2A, RHOU, LSM14A, PLP2, FLCN, ECT2, CA3, TLL1, CCDC142, MGAT4A, REEP6, GREB1, SEC61G, LHCGR, ZDHHC11B, VAMP5, PLEKHM3, TRIM61, SIDT2, KLF10, TNXB, PRKD1, RAB40B, ZNF570, DIS3,
ZNF26, PRKG1, GABRB3, CCDC110, PSPN, SEMA3B, HCFC1R1, TMEM81, B4GALNT4, SLC12A6, MYBL2, RAB20, C1GALT1, CA4, STX19, NUDT4B, USP35, CCDC88B, FKBP1A, FURIN, SUPT6H, BMP2, OR3A2, PATL1, TRPV4,
SLC16A9, CCM2, RANBP9, R3HCC1, GNAI3, MTERF4, RXRA, RANBP6, SNCB, ZNF25, HLA-C, BRD10, VAMP4, NCOR2, SYNC, PRADC1, OXR1, ZBTB20, ANKRD13D, SMCHD1, EXOSC4

Gene set: FEZ1
fasciculation and elongation protein zeta 1 (zygin I). This gene is an ortholog of the C. elegans unc-76 gene, which is necessary for normal axonal bundling and elongation within axon bundles. Expression of this gene in C. elegans unc-76 mutants can restore to the mutants partial locomotion and axonal fasciculation, suggesting that it also functions in axonal outgrowth. The N-terminal half of the gene product is highly acidic. Alternatively spliced transcript variants encoding different isoforms of this protein have been described. [provided by RefSeq, Jul 2008] (NCBI Entrez Gene Database, 9638)
